Set: Mek Pi3K Combination Tgfα-Induced GSE52854 4
Species: Mus musculus
Database: Enrichr library RNAseq Automatic GEO Signatures Mouse
Study: GSE52854
Set type: genes differentially expressed between conditions of a GEO RNA-seq study

Up-regulated or higher (250):
A530016L24Rik, Abat, Abcb1b, Adamts7, Angptl4, Angptl7, Ap3s1, Apoc1, Apod, Apoe, Arg2, Arpc1b, Astn1, Atp8b1, Bcl3, Bhlhe22, Bok, Btg1, Btg2, Cadm4, Camk2n2, Cbarp, Ccdc57, Ccdc80, Ccl12,
Ccl2, Ccl7, Ccn2, Ccr1, Cd14, Cdk8, Cdkn2a, Cebpa, Cebpd, Chrna7, Cks1b, Clec4e, Clu, Col8a1, Col8a2, Csf3r, Ctnnal1, Ctsh, Cxcr2, Cxxc5, Cyb5r1, Cyp1b1, Dcn, Defb48, Depp1,
Dnhd1, Doc2b, Dusp4, Dusp6, Dync2i1, Eda2r, Egr1, Enc1, Enpp2, Etv4, F13a1, Fgf2, Fkbp5, Fos, Foxp4, Foxq1, Fzd1, Gadd45a, Gbp2, Gbx2, Rgs16, Gdf6, Ggt5, Gm10382, Gm4149,
Gm4366, Gm8624, Gm9385, Gnl3, Gpr39, Gprasp2, Grem1, Grip2, H2-T13, H2-T5, Hic1, Hmga1, Hmgb2, Hnrnpa0, Hoxa6, Hoxb3, Hsd17b12, Ier2, Ier5l, Ifi202b, Ifi211, Iigp1, Iigp1c, Il10, Il13ra1,
Il1b, Il1r1, Il1r2, Il34, Inhbb, Irak1bp1, Isyna1, Itga10, Junb, Kalrn, Kcnq3, Kcnt1, Klra2, Krt76, L3hypdh, Lama1, Lgals1, Lhx6, Lipe, Lrfn4, Lrg1, Lrrn2, Lyrm1, Mal, Marcksl1,
Mboat7, Mdk, Mefv, Megf6, Mgp, Mmd, Mmp10, Mmp8, Msi1, Msrb1, Mtmr11, Mxd1, Mycn, Mypop, Nab2, Ncam1, Ndrg1, Nfkb2, Nlrp12, Noct, Nop58, Olfm4, Osmr, P2ry1, Pappa,
Pde1a, Pde4c, Pdgfc, Phlda1, Pim1, Pla2g4a, Pla2g7, Plat, Pnoc, Pram1, Prmt8, Psd, Psrc1, Ptgs2, Ptn, Ptprn, Rap1gap, Rasd1, Rbp1, Rbx1-ps, Rhbdf1, Rin1, Rnd3, Zfp36, Rnf149,
RP23-179K7.3, RP24-560O24.2, Rpl10a, Rpl12, Rpl22l1, Rpl28, Rpl9-ps7, Rps2, Rps2-ps10, Sbno2, Scarb1, Selenom, Selp, Sema6b, Sema7a, Serpina3f, Serpina3h, Serpina3i, Serpina3n, Sp5, Sfxn1, Spp1, Sh2d5, Shh, Siglece,
Slc12a2, Slc16a3, Slc22a15, Gda, Slc45a4, Slc6a2, Smad3, Smox, Socs1, Socs3, Xdh, Sox9, Spred1, Spry1, Spry2, Spry4, Spsb1, Srcin1, Ssbp4, Sting1, Syngap1, Tarm1, Tc2n, Tha1, Thbs1,
Timm17b, Timp1, Tjp3, Tmem132d, Tnc, Tnfrsf1a, Tnfsf9, Togaram2, Tomm6, Tpbg, Trim30b, Trim9, Tro, Twist1, Unc13c, Vasp, Vat1l, Vcan, Vmp1, Wdr31, Wfdc21, Whrn, Wnt11, Zfp36l1, Zfp612

Down-regulated or lower (250):
Abi3bp, Ablim3, Acer2, Ackr4, Adam23, Adamtsl1, Adcy5, Agrn, Alpl, Amph, Angpt1, Angpt4, Ankmy2, Ano1, Antxr2, Ap1b1, Ap1s3, Apln, Aplnr, Arhgap15, Arhgef10, Art4, Atp2a3, Atp6-ps, Atxn1,
Bicd2, Bmp3, Btla, C7, Cadm1, Calhm5, Camk4, Cavin2, Ccdc85a, Ccl5, Ccn5, Ccr7, Cd207, Cd209a, Cd209b, Cd209f, Cd209g, Cd22, Cd247, Cd27, Cd28, Cd37, Cd3e, Cd3g, Cd4,
Cd7, Cd81, Cd8b1, Cd93, Cdh5, Cers4, Cgn, Chrdl1, Clec14a, Clec3b, Clstn1, Col4a3, Col4a5, Colq, Coro1c, Crebbp, Ctxnd1, Cxcr3, Cyth3, D430019H16Rik, Dnah8, Dpt, Dusp3, Dync1li2, Ebf1,
Ece1, Ecm2, Edc3, Ednrb, Efemp1, Ehd2, Ehd3, Elmo1, Emc1, Emp2, Epas1, Fam169b, Fam78a, Fancc, Fbln5, Fig4, Fkbp9, Fli1, Flt3l, Gab1, Gap43, Gimap3, Gkn3, Gm10259, Gm11346,
Gm15387, Gm16072, Gm20605, Gm28053, Gm28661, Gm4617, Gna14, Gng2, Gpm6b, Grem2, Gsg1l, Gsn, Gucy1b1, H2-Ob, Heg1, Hepacam2, Hs2st1, Htra4, Hyal1, Ifi206, Igfbp2, Iglv3, Igsf10, Il16, Il17re,
Il33, Itga3, Itga8, Itgb7, Kif26b, Kit, Lat, Lck, Ldlrap1, Lef1, Lfng, Lgr6, Limch1, Lipg, Lmntd1, Ltbp4, Lyz1, Map2, Mettl24, Mfsd2a, Mmp28, Ms4a4b, Muc6, Mvb12b, Myadm,
Myh11, Myl9, Myzap, Ncald, Nckap5, Ndst1, Nedd9, Neurl1b, Nfia, Nmur1, Notch4, Npnt, Nsg2, Ogn, Olfml1, Or51e2, P2rx1, P2ry10, Palmd, Pam, Pcbp3, Pcdh1, Pcolce2, Pde3a, Pdgfrl,
Pi16, Pid1, Pla2g2d, Plekha2, Pltp, Plxna1, Prdm8, Prelp, Prep, Prkce, Ptgfr, Ptpre, Pxdn, Pmp22, Tns1, Qki, Rasgrp3, Rcan3, Reps2, Rhoh, Rnf144a, Rxfp1, Scarf1, Scn3a, Scrg1,
Scrn1, Scube2, Sema3b, Sema3c, Sema3e, Sema6a, Septin1, Septin4, Sh3rf2, She, Sidt1, Siglecg, Skap1, Slamf7, Slc13a4, Slc43a2, Slc52a3, Slc5a12, Slco2b1, Sparc, Spock2, Spon1, Spta1, Srpx, Stard4,
Svep1, Tbc1d10c, Tcf7, Tent5c, Tespa1, Tg, Tmcc3, Tmem44, Tmem47, Tnfsf13b, Tor3a, Trac, Traf3ip3, Trbc1, Trbc2, Tril, Tspan18, Usp46, Vegfd, Vipr1, Wasf3, Wfdc1, Wif1, Wnt7a, Zhx3
